Silenced gene: ZBED5
Species: Homo sapiens
Database: CM4AI KOLF21J CRISPRi Gene Perturbation Atlas, Harmonizome

Up-regulated genes (270):
EPPIN, LGSN, ARL15, HTR1B, NOAZFP, GMIP, NHLRC1, C6orf163, APOH, P2RY8, ADGRE3, HMG20B, TAS2R43, TENM3, RGS4, CPB1, PCDHA7, SMYD1, SEPTIN14, C1orf141, IER5L, PSG8, TRIM15, CYP4B1, PRPH,
CCN6, ARSF, SFTA2, C8orf48, FGL2, FRG2C, GRAP2, PPP1R1B, NFIA, NOTUM, FMR1NB, ASPDH, IKZF3, ETNK1, CASP8, SMLR1, FOXN3, PPP1R8, ITGAD, RHOXF2, SLC9C2, AGPAT4, ANKRD12, GARS1, CLEC6A,
PATE4, OR8D4, SPINK6, SIRPB1, CATSPERD, MOS, MACROD2, C9orf50, RELT, GALP, HBA2, CACNA1S, RNF17, CCN3, FOXP2, CCDC166, C1QL4, MT1HL1, SIGLEC15, SMCO3, CATSPER2, ADGRG6, RIMBP2, GSC, RIBC1,
CABP7, ZFR, SLC35F3, PHKG1, TRIM67, PTGER1, CCL5, IFI35, LGI1, TOPAZ1, CCL19, AMOT, OXT, ACKR3, NXNL1, CSNK1D, TTLL2, YIF1B, WAPL, BCL2A1, OR1I1, TNRC6A, PRR18, GALNT15, RHEX,
RHOB, S100A1, CAPN9, SELENBP1, RTN4RL1, CYP26B1, SRL, PRR15L, C2orf66, FAM180A, CLEC2B, PGC, WDR97, FOXI2, DGLUCY, ACRV1, TRIM29, LIPJ, IL21R, FABP1, LOC124902436, IYD, CXCR5, LSP1, APOC4,
SLC24A5, TMEM203, NMUR2, P2RX5, RGL3, BMP7, RBMX, RAPSN, PCDHB11, ANKRD1, TEX12, ZNF611, FARSA, CASQ2, ZNF780B, GSC2, ACOT1, ASB5, PPP3CA, INSL6, PALS2, H2BC3, ZNF219, SLC6A7, SLC35D3,
GDF9, TNFSF8, GIPC3, C11orf91, CCDC50, GMNN, MB, MTURN, IGFBP3, ORC5, CAMK2B, FBXO47, MYOM2, LMOD3, DMTN, ATG7, CNTNAP4, SCARA5, MLC1, ARL5C, NOSTRIN, CMPK2, ZRANB1, BANF2, PLIN1,
SFN, NEK9, IL1A, NHERF1, SDR9C7, TAS1R3, CTRC, SOAT2, COL20A1, ARID1A, ECM1, BOLA3, FGF23, KLRF1, PDE1A, OVCH1, F9, SULT6B1, TEKTL1, CYP2F1, NPR3, MAP3K4, AQP6, CCHCR1, TGM5,
AARS1, SLC17A8, GRHL3, CATSPERZ, TMEM276-ZFTRAF1, FMNL2, SAMD4A, GBP3, RBMS3, DUSP4, LSM7, UNC5D, PCDHGA3, C8orf89, LCT, GATA3, MCHR2, FZD4, EPOP, HINFP, CD5, EPX, LITAFD, MYO16, H3-5,
PLEKHG4, GJB3, FAM9B, MROH5, ARX, SLC7A9, PASD1, FAM177B, ZNF300, GDF10, SOSTDC1, TRIM77, IZUMO1, AVPR1A, BFSP2, ZNF575, LOC124909439, TREH, COL22A1, CRYBA1, CHRD, NLRP8, ZNF33B, NPIPB9, ABHD17A,
IZUMO3, ENOX2, OR2AG1, KRABD1, SMIM41, TAS2R5, MST1, CSTL1, MAGED1, CHST5, ELOA2, TIE1, SYN3, AQP1, EIF2AK3, TBX6, TUBA3D, KIAA0753, TEX53, LRRC73
